# BRD-K37691127_-666_HEPG2_6.0_h_10.0_um

Organism: Homo sapiens
Source: Harmonizome dataset LINCS L1000 CMAP Signatures of Differentially Expressed Genes for Small Molecules
Set type: small molecule perturbation
Association: gene-small molecule associations by differential expression of gene following small molecule perturbation
Measurement: gene expression by L1000 assay

Increased expression (52):
ADORA2B, AK4, AKR1B10, BAD, BCL6, BHLHE40, BNIP3, BNIP3L, CSTA, DDIT4, DDX3Y, EIF1AY, ENO2, EPCAM, F3, FBXO11, FGG, GLRX, GNAS, GPI, GPRC5A, HILPDA, HIPK1, HK2, HMGCS1,
HMOX1, HOPX, IL1R2, KDM3A, KDM5D, KLF4, MAOA, MOXD1, MPO, NEDD9, NIBAN1, PALLD, PDIA3, PDK1, PHLDA2, PLOD2, PTHLH, SELENOP, SERPINE1, SLC16A3, SLC7A11, SPARC, SQOR, TFPI, TMEM45A,
TRIM16, VEGFA

Decreased expression (20):
- PLPPR1 (phospholipid phosphatase related 1)
- TFAP2A (transcription factor AP-2 alpha)
- ABCC4 (ATP binding cassette subfamily C member 4 (PEL blood group))
- SLAMF7 (SLAM family member 7)
- NT5E (5'-nucleotidase ecto)
- NTS (neurotensin)
- 1060P11.3
- TRBC1 (T cell receptor beta constant 1)
- P2RX5 (purinergic receptor P2X 5)
- SOX10 (SRY-box transcription factor 10)
- KRT15 (keratin 15)
- MTSS1 (MTSS I-BAR domain containing 1)
- HDAC9 (histone deacetylase 9)
- ADIRF (adipogenesis regulatory factor)
- PLA2G4C (phospholipase A2 group IVC)
- SERINC5 (serine incorporator 5)
- ZNF586 (zinc finger protein 586)
- TOP2A (DNA topoisomerase II alpha)
- XIST (X inactive specific transcript)
- CD38 (CD38 molecule)
